AD-21-WS76_0.1uM
Homo sapiens, Harmonizome dataset NIBR DRUG-seq U2OS MoA Box Gene Expression Profiles

Dose=0.1uM, 7-(4-bromo-2-fluoroanilino)-N-(cyclopropylmethoxy)-6-methyl-5-oxo-2,3-dihydro-1H-indolizine-8-carboxamide (Novartis, 53232661)

Link: https://pubchem.ncbi.nlm.nih.gov/compound/53232661
Set type: drug perturbation
Association: gene-drug perturbation associations by differential expression of gene following drug perturbation
Measurement: gene expression by RNA-seq

Increased expression (2):
- RPS9 (ribosomal protein S9)
- HSPB1 (heat shock protein family B (small) member 1)
